# CPC006 NOMO1 6H-salermide-120.0

Organism: Homo sapiens
Source: Enrichr library LINCS L1000 Chem Pert
Set type: genes differentially expressed after treatment with a drug or compound
Resource: https://clue.io/

Up-regulated or higher (144):
- ALOX5AP (arachidonate 5-lipoxygenase activating protein)
- UBQLN2 (ubiquilin 2)
- GRID2 (glutamate ionotropic receptor delta type subunit 2)
- PRPF18 (pre-mRNA processing factor 18)
- LIPA (lipase A, lysosomal acid type)
- ID3 (inhibitor of DNA binding 3)
- IGFBP1 (insulin like growth factor binding protein 1)
- HAVCR1 (hepatitis A virus cellular receptor 1)
- SYNRG (synergin gamma)
- ITGA8 (integrin subunit alpha 8)
- PPFIBP2 (PPFIB scaffold protein 2)
- ID4 (inhibitor of DNA binding 4)
- NOSIP (nitric oxide synthase interacting protein)
- VWA7 (von Willebrand factor A domain containing 7)
- CXCR5 (C-X-C motif chemokine receptor 5)
- KDM4A (lysine demethylase 4A)
- HNRNPH3 (heterogeneous nuclear ribonucleoprotein H3)
- CPD (carboxypeptidase D)
- NOTCH1 (notch receptor 1)
- TRIM13 (tripartite motif containing 13)
- AGO2 (argonaute RISC catalytic component 2)
- HEY1 (hes related family bHLH transcription factor with YRPW motif 1)
- DTNA (dystrobrevin alpha)
- CAV1 (caveolin 1)
- FBXO9 (F-box protein 9)
- DHRS7 (dehydrogenase/reductase 7)
- SNCA (synuclein alpha)
- CYP2W1 (cytochrome P450 family 2 subfamily W member 1)
- IDH3B (isocitrate dehydrogenase (NAD(+)) 3 non-catalytic subunit beta)
- DLGAP4 (DLG associated protein 4)
- COPS7B (COP9 signalosome subunit 7B)
- CAV2 (caveolin 2)
- AHR (aryl hydrocarbon receptor)
- CARMIL1 (capping protein regulator and myosin 1 linker 1)
- HLF (HLF transcription factor, PAR bZIP family member)
- HNRNPA3 (heterogeneous nuclear ribonucleoprotein A3)
- IGF1R (insulin like growth factor 1 receptor)
- ETV2 (ETS variant transcription factor 2)
- PKP3 (plakophilin 3)
- ACHE (acetylcholinesterase (Yt blood group))
- CDC14B (cell division cycle 14B)
- CBLL1 (Cbl proto-oncogene like 1)
- ZWINT (ZW10 interacting kinetochore protein)
- KAT8 (lysine acetyltransferase 8)
- BTN2A2 (butyrophilin subfamily 2 member A2)
- SLC19A4P (solute carrier family 19 member 4, pseudogene)
- ZNF132 (zinc finger protein 132)
- KIAA0509
- APEH (acylaminoacyl-peptide hydrolase)
- OR2B2 (olfactory receptor family 2 subfamily B member 2)
- CSGALNACT2 (chondroitin sulfate N-acetylgalactosaminyltransferase 2)
- MVB12B (multivesicular body subunit 12B)
- PLCE1 (phospholipase C epsilon 1)
- OGFRL1 (opioid growth factor receptor like 1)
- DDX28 (DEAD-box helicase 28)
- CNDP2 (carnosine dipeptidase 2)
- STX1A (syntaxin 1A)
- RASGRP2 (RAS guanyl releasing protein 2)
- MAIP1 (matrix AAA peptidase interacting protein 1)
- DCAF10 (DDB1 and CUL4 associated factor 10)
- TAPBPL (TAP binding protein like)
- ALMS1 (ALMS1 centrosome and basal body associated protein)
- HBB (hemoglobin subunit beta)
- ESR1 (estrogen receptor 1)
- NPHS1 (NPHS1 adhesion molecule, nephrin)
- JPT2 (Jupiter microtubule associated homolog 2)
- AKR1A1 (aldo-keto reductase family 1 member A1)
- FAM149B1 (family with sequence similarity 149 member B1)
- CLTA (clathrin light chain A)
- CEP68 (centrosomal protein 68)
- AKAP13 (A-kinase anchoring protein 13)
- RBCK1 (RANBP2-type and C3HC4-type zinc finger containing 1)
- BTF3P11 (basic transcription factor 3 pseudogene 11)
- CDC20 (cell division cycle 20)
- ANGEL2 (angel homolog 2)
- TLCD3A (TLC domain containing 3A)
- AMDHD2 (amidohydrolase domain containing 2)
- CCL25 (C-C motif chemokine ligand 25)
- HAX1 (HCLS1 associated protein X-1)
- APBA1 (amyloid beta precursor protein binding family A member 1)
- XPNPEP2 (X-prolyl aminopeptidase 2)
- ASRGL1 (asparaginase and isoaspartyl peptidase 1)
- CCDC86 (coiled-coil domain containing 86)
- CDC25B (cell division cycle 25B)
- ACAA2 (acetyl-CoA acyltransferase 2)
- ERLIN1 (ER lipid raft associated 1)
- CLU (clusterin)
- TBC1D1 (TBC1 domain family member 1)
- AKIRIN2-AS1
- DCUN1D4 (defective in cullin neddylation 1 domain containing 4)
- MIA2 (MIA SH3 domain ER export factor 2)
- AIRIM (AFG2 interacting ribosome maturation factor)
- ADH5 (alcohol dehydrogenase 5 (class III), chi polypeptide)
- DLEC1 (DLEC1 cilia and flagella associated protein)
- PPIA (peptidylprolyl isomerase A)
- BIRC2 (baculoviral IAP repeat containing 2)
- NABP1 (nucleic acid binding protein 1)
- COL4A3 (collagen type IV alpha 3 chain)
- GTF2H2B (general transcription factor IIH subunit 2B (pseudogene))
- INO80B (INO80 complex subunit B)
- CUL4B (cullin 4B)
- SYK (spleen associated tyrosine kinase)
- COPS8 (COP9 signalosome subunit 8)
- H2BC8 (H2B clustered histone 8)
- EMX1 (empty spiracles homeobox 1)
- ARHGEF3 (Rho guanine nucleotide exchange factor 3)
- CDC40 (cell division cycle 40)
- CLCN7 (Cl-/H+ antiporter 7)
- ZXDB (zinc finger X-linked duplicated B)
- PSORS1C2 (psoriasis susceptibility 1 candidate 2)
- C2CD5 (C2 calcium dependent domain containing 5)
- ARID5B (AT-rich interaction domain 5B)
- CTSZ (cathepsin Z)
- ENSA (endosulfine alpha)
- JUN (Jun proto-oncogene, AP-1 transcription factor subunit)
- RBM15B (RNA binding motif protein 15B)
- MLN (motilin)
- ARIH1 (ariadne RBR E3 ubiquitin protein ligase 1)
- GHR (growth hormone receptor)
- P2RY14 (purinergic receptor P2Y14)
- CDHR1 (cadherin related family member 1)
- ATXN10 (ataxin 10)
- ENPP1 (ectonucleotide pyrophosphatase/phosphodiesterase 1)
- ACTL7A (actin like 7A)
- IDH3A (isocitrate dehydrogenase (NAD(+)) 3 catalytic subunit alpha)
- INF2 (inverted formin 2)
- ANKRA2 (ankyrin repeat family A member 2)
- NPAS2 (neuronal PAS domain protein 2)
- PAX4 (paired box 4)
- ATF1 (activating transcription factor 1)
- PRKCI (protein kinase C iota)
- CTNNAL1 (catenin alpha like 1)
- DTL (denticleless E3 ubiquitin protein ligase adapter)
- ITM2B (integral membrane protein 2B)
- HTR5A (5-hydroxytryptamine receptor 5A)
- EI24 (EI24 autophagy associated transmembrane protein)
- P2RY2 (purinergic receptor P2Y2)
- ITGA4 (integrin subunit alpha 4)
- CDH3 (cadherin 3)
- TM4SF1 (transmembrane 4 L six family member 1)
- GCLC (glutamate-cysteine ligase catalytic subunit)
- DMWD (DM1 locus, WD repeat containing)
- HDC (histidine decarboxylase)
- CEP76 (centrosomal protein 76)

Down-regulated or lower (57):
- ABHD5 (abhydrolase domain containing 5, lysophosphatidic acid acyltransferase)
- ADAM3A (ADAM metallopeptidase domain 3A (pseudogene))
- ADCK2 (aarF domain containing kinase 2)
- ANKRD2 (ankyrin repeat domain 2)
- ARHGAP35 (Rho GTPase activating protein 35)
- ASB1 (ankyrin repeat and SOCS box containing 1)
- ASGR2 (asialoglycoprotein receptor 2)
- ATG3 (autophagy related 3)
- ATP6V1D (ATPase H+ transporting V1 subunit D)
- ATXN7L1 (ataxin 7 like 1)
- C9 (complement C9)
- CANT1 (calcium activated nucleotidase 1)
- CCDC85B (coiled-coil domain containing 85B)
- CD7 (CD7 molecule)
- CDH2 (cadherin 2)
- CENPC (centromere protein C)
- CEP135 (centrosomal protein 135)
- CES2 (carboxylesterase 2)
- CHD3 (chromodomain helicase DNA binding protein 3)
- CHRNG (cholinergic receptor nicotinic gamma subunit)
- CIB2 (calcium and integrin binding family member 2)
- CLDN11 (claudin 11)
- CLTB (clathrin light chain B)
- CNOT4 (CCR4-NOT transcription complex subunit 4)
- COG7 (component of oligomeric golgi complex 7)
- DAXX (death domain associated protein)
- DEGS1 (delta 4-desaturase, sphingolipid 1)
- DLD (dihydrolipoamide dehydrogenase)
- DSP (desmoplakin)
- EFCAB14 (EF-hand calcium binding domain 14)
- EGFR (epidermal growth factor receptor)
- ELK4 (ETS transcription factor ELK4)
- EML3 (EMAP like 3)
- ESRRA (estrogen related receptor alpha)
- FAM163A (family with sequence similarity 163 member A)
- GADD45A (growth arrest and DNA damage inducible alpha)
- HCG4B (HLA complex group 4B)
- HFE (homeostatic iron regulator)
- HSPH1 (heat shock protein family H (Hsp110) member 1)
- LPAR2 (lysophosphatidic acid receptor 2)
- LSR (lipolysis stimulated lipoprotein receptor)
- MAP3K4 (mitogen-activated protein kinase kinase kinase 4)
- MELK (maternal embryonic leucine zipper kinase)
- NCOA3 (nuclear receptor coactivator 3)
- NPRL3 (NPR3 like, GATOR1 complex subunit)
- OXCT1 (3-oxoacid CoA-transferase 1)
- POLR1HASP (POLR1H antisense, pseudogene)
- PTK2 (protein tyrosine kinase 2)
- RECK (reversion inducing cysteine rich protein with kazal motifs)
- RPL23AP7 (ribosomal protein L23a pseudogene 7)
- STAT5B (signal transducer and activator of transcription 5B)
- TGFBR2 (transforming growth factor beta receptor 2)
- TIMM17B (translocase of inner mitochondrial membrane 17B)
- ZNF839 (zinc finger protein 839)
- ZNF862 (zinc finger protein 862)
- ZSCAN18 (zinc finger and SCAN domain containing 18)
- ZSCAN2 (zinc finger and SCAN domain containing 2)
